Organism: Homo sapiens
Source: Enrichr library LINCS L1000 Chem Pert
Set type: genes differentially expressed after treatment with a drug or compound
Resource: https://clue.io/

Up-regulated or higher (121):
- DKFZP434A062 (uncharacterized LOC26102)
- NTRK2 (neurotrophic receptor tyrosine kinase 2)
- NREP (neuronal regeneration related protein)
- NRF1 (nuclear respiratory factor 1)
- P2RY14 (purinergic receptor P2Y14)
- FAM131B (family with sequence similarity 131 member B)
- FNDC3A (fibronectin type III domain containing 3A)
- STUM (stum, mechanosensory transduction mediator homolog)
- ADH5 (alcohol dehydrogenase 5 (class III), chi polypeptide)
- IL17RC (interleukin 17 receptor C)
- GNA15 (G protein subunit alpha 15)
- NRP2 (neuropilin 2)
- ALG6 (ALG6 alpha-1,3-glucosyltransferase)
- BET1 (Bet1 golgi vesicular membrane trafficking protein)
- HTR5A (5-hydroxytryptamine receptor 5A)
- CDO1 (cysteine dioxygenase type 1)
- DICER1 (dicer 1, ribonuclease III)
- DIMT1 (DIM1 rRNA methyltransferase and ribosome maturation factor)
- ARHGAP33 (Rho GTPase activating protein 33)
- ALOX5AP (arachidonate 5-lipoxygenase activating protein)
- RTN3 (reticulon 3)
- YIPF1 (Yip1 domain family member 1)
- TBC1D1 (TBC1 domain family member 1)
- HAX1 (HCLS1 associated protein X-1)
- SYNRG (synergin gamma)
- COX7B (cytochrome c oxidase subunit 7B)
- PMAIP1 (phorbol-12-myristate-13-acetate-induced protein 1)
- NEUROG3 (neurogenin 3)
- PTPN21 (protein tyrosine phosphatase non-receptor type 21)
- SLC27A3 (solute carrier family 27 member 3)
- PKP3 (plakophilin 3)
- PLPBP (pyridoxal phosphate binding protein)
- KCNK5 (potassium two pore domain channel subfamily K member 5)
- IFI44L (interferon induced protein 44 like)
- APPBP2 (amyloid beta precursor protein binding protein 2)
- RAB3GAP1 (RAB3 GTPase activating protein catalytic subunit 1)
- WASHC3 (WASH complex subunit 3)
- PIP (prolactin induced protein)
- LMF2 (lipase maturation factor 2)
- NOX4 (NADPH oxidase 4)
- PTMA (prothymosin alpha)
- NOX5 (NADPH oxidase 5)
- ACOX1 (acyl-CoA oxidase 1)
- APOOL (apolipoprotein O like)
- PPP1R14B (protein phosphatase 1 regulatory inhibitor subunit 14B)
- NMT1 (N-myristoyltransferase 1)
- LPCAT4 (lysophosphatidylcholine acyltransferase 4)
- KIF5B (kinesin family member 5B)
- PRCP (prolylcarboxypeptidase)
- HNRNPA3 (heterogeneous nuclear ribonucleoprotein A3)
- KCNMA1 (potassium calcium-activated channel subfamily M alpha 1)
- C11orf71 (chromosome 11 open reading frame 71)
- KIF22 (kinesin family member 22)
- ITGB4 (integrin subunit beta 4)
- HEATR1 (HEAT repeat containing 1)
- NPY (neuropeptide Y)
- COX7A2 (cytochrome c oxidase subunit 7A2)
- TM4SF1 (transmembrane 4 L six family member 1)
- IFT74 (intraflagellar transport 74)
- OTUB1 (OTU deubiquitinase, ubiquitin aldehyde binding 1)
- PAGR1 (PAXIP1 associated glutamate rich protein 1)
- P2RY2 (purinergic receptor P2Y2)
- PUS7L (pseudouridine synthase 7 like)
- TWF2 (twinfilin actin binding protein 2)
- IDH2 (isocitrate dehydrogenase (NADP(+)) 2)
- FGA (fibrinogen alpha chain)
- ZNF33B (zinc finger protein 33B)
- VPS26C (VPS26 endosomal protein sorting factor C)
- GINS2 (GINS complex subunit 2)
- AOX1 (aldehyde oxidase 1)
- DPF2 (double PHD fingers 2)
- ULK2 (unc-51 like autophagy activating kinase 2)
- CCKBR (cholecystokinin B receptor)
- KIAA0040 (KIAA0040)
- OGFRL1 (opioid growth factor receptor like 1)
- OLFML2B (olfactomedin like 2B)
- CALHM2 (calcium homeostasis modulator family member 2)
- H2BC8 (H2B clustered histone 8)
- LSM14A (LSM14A mRNA processing body assembly factor)
- L1CAM (L1 cell adhesion molecule)
- AASS (aminoadipate-semialdehyde synthase)
- DTX2 (deltex E3 ubiquitin ligase 2)
- PHGDH (phosphoglycerate dehydrogenase)
- COCH (cochlin)
- PTK2B (protein tyrosine kinase 2 beta)
- HBB (hemoglobin subunit beta)
- ZNF821 (zinc finger protein 821)
- ITPK1 (inositol-tetrakisphosphate 1-kinase)
- ATP2B1 (ATPase plasma membrane Ca2+ transporting 1)
- ASAP2 (ArfGAP with SH3 domain, ankyrin repeat and PH domain 2)
- ZNF329 (zinc finger protein 329)
- LRPAP1 (LDL receptor related protein associated protein 1)
- ZC3H7B (zinc finger CCCH-type containing 7B)
- PIP4K2A (phosphatidylinositol-5-phosphate 4-kinase type 2 alpha)
- MBNL1 (muscleblind like splicing regulator 1)
- AICDA (activation induced cytidine deaminase)
- DTL (denticleless E3 ubiquitin protein ligase adapter)
- ICAM2 (intercellular adhesion molecule 2)
- IFNW1 (interferon omega 1)
- CAPRIN1 (cell cycle associated protein 1)
- CRB1 (crumbs cell polarity complex component 1)
- PYGL (glycogen phosphorylase L)
- RBCK1 (RANBP2-type and C3HC4-type zinc finger containing 1)
- MPC2 (mitochondrial pyruvate carrier 2)
- AURKA (aurora kinase A)
- NQO2 (N-ribosyldihydronicotinamide:quinone dehydrogenase 2)
- CCDC59 (coiled-coil domain containing 59)
- BHMT2 (betaine--homocysteine S-methyltransferase 2)
- SIRT3 (sirtuin 3)
- JUN (Jun proto-oncogene, AP-1 transcription factor subunit)
- BTK (Bruton tyrosine kinase)
- CALU (calumenin)
- NPR2 (natriuretic peptide receptor 2)
- MTMR1 (myotubularin related protein 1)
- ANGEL2 (angel homolog 2)
- KLF9 (KLF transcription factor 9)
- CACNB2 (calcium voltage-gated channel auxiliary subunit beta 2)
- AVEN (apoptosis and caspase activation inhibitor)
- AFF3 (ALF transcription elongation factor 3)
- CLEC16A (C-type lectin domain containing 16A)
- BLTP1 (bridge-like lipid transfer protein family member 1)

Down-regulated or lower (65):
ABAT, ADM, AGPAT4, AGTR2, AHNAK, APOBR, ASB4, ATP6V0A2, B4GALT1, BABAM2, BCL2, BMP1, BRF1, BZW1, CACYBP, CCNB1, CDC42, CDC45, CDK10, CDK6, CDKL5, CDKN1A, CEP83, CHKA, CIB2,
COL8A1, CRNN, DAXX, DDX3X, DEGS1, DHRS2, DNAJC4, ECEL1, EGFR, EHD3, EIF4E2, ELP6, EPHA3, EPHA7, EPS8, ESR1, EVA1B, FHL1, FKBP4, GNAS, GRB10, HLA-DRA, IL13RA1, INTS15, LDAH,
LINC01565, LSR, MAP7, MSH6, MTHFD2, NOP14-AS1, PMP22, PNLIPRP2, PSMA7, RARB, RXYLT1, SEC61A2, SNTB2, TBPL1, TGFBR2

Set: CPC006 RKO 6H-BRD-K52075040-44.4000015259
